# Smad4 KO mouse GSE49826 sample 2401

Organism: Mus musculus
Source: Enrichr library Gene Perturbations from GEO
Set type: genes differentially expressed after knockdown, knockout, mutation or overexpression of the named gene
Resource: http://www.ncbi.nlm.nih.gov/geo/

Up-regulated or higher (325):
Pvalb, Catsperd, Amd1, Nomo1, Rdm1, Myh6, Ppp6r1, 9030622M22Rik, Sobp, Msln, Rps7, Ciao2b, Smtnl2, Crat, Gpc1, Hoxd4, Tuba4a, Grn, Vps28, Serf2, Sdhd, Ddi2, Myom3, Selenop, Ankrd23,
Atp6v1g1, Bin1, Asb2, Rps3, Fau, Npepps, Slc25a4, Mybpc1, Hspg2, Bmal1, Rps5, Nfe2l1, Fasn, Hdgf, Uqcrfs1, Scly, Jund, Rplp1, Alpk3, Bloc1s1, Ndufa9, Retnla, Lpin1, Ppp1r1a, Mybpc2,
Nt5dc3, AY036118, Smtn, Lum, Neb, mt-Nd4l, Ndufaf2, Atp5mc1, Oxct1, Myl3, Sparc, Tpm2, Prkaca, Gsto1, Bcl6, Ttc39d, Crygn, Tnnc1, Tcea3, Slc41a3, Zscan30, Tmem140, 2610206C17Rik, Mrpl14, Myh4,
Eif1, Tpt1, Cd81, Ifi27l2a, Marchf2, Klhl40, Acrbp, Cox7c, Uqcrh, Vmn1r13, Cav3, Casq1, Rplp0, Klk12, Dhx32, Rps4x, Chac1, Gbe1, Myh9, Fitm1, Pcx, Rpl22l1, Trim63, Spop, Taldo1,
Alas1, Rps11, 1700093C20Rik, Timp2, Pnrc1, Uqcc2, Cbr2, Pdlim3, Ift122, Col3a1, Rxrg, Vwce, Myot, Ndufb10, Fh1, 5430401F13Rik, Atp5f1b, Myo18b, Ctdnep1, Rpl30, Lmcd1, Ppp1r3c, Bglap, Shisa4, Rpl27,
Dusp8, Ltbr, Atp5f1e, Fbxo32, Stn1, Pde4dip, Cited4, Gaa, Pomt1, Cfd, Fstl1, Ndufv2, Trp53inp2, Tnfrsf12a, Cd24a, H4c6, Fmc1, Gm9757, Myh2, Thra, Sod2, E230016K23Rik, Cd151, Ywhah, 5830434F19Rik,
Phb2, Ubald2, 3000002C10Rik, Grcc10, Myh1, Sgca, Pnpla2, Defa-rs2, Cox8b, Myl2, Mrfap1, Myoz2, Ankrd2, Rab7, Myom2, Ppp1r14b, Hspb2, Mlycd, Actn2, Klf10, Ppp1r27, Hypk, Tnni1, Cox17, Ndufa13,
Hnrnpa1l2-ps2, Actg2, Uqcrq, Atp5f1c, Neurl2, Tnfaip2, Creb5, Synm, Pcolce, Fhip2b, Ndufb2, Gmpr, Slc4a7, Pfkfb3, Bola1, Serpinh1, Rps8, Klf2, Myl9, Nid1, BC048507, Ubc, Zbtb26, Amd2, Ano5,
Hspa8, Cacna1s, Mrps31, Entpd1, Rpl23a, Ndufb7, Pbxip1, Sar1b, Acta1, Lgals1, Klhl30, Pnpla3, Smpd1, Myo18a, Ocrl, Mknk2, Arv1, Dusp26, Uba52, Slc25a11, Xirp1, Psme3, Angptl4, Tnnt3, Gsn,
Eif4g3, Popdc2, Psmd3, Klhdc3, Snta1, Tmem14a, Atp5f1d, AI464131, Flnc, Celf1, Bglap3, Csnk2b, Ndufs3, Bex1, Ndufb9, Ctdsp1, Eef1a1, Psma5, Cox14, Mrps34, Eno3, Popdc1, Hdac5, Srebf1, Cavin4,
Dennd1b, Fam131a, Pdzrn3, Ptprz1, B230369F24Rik, Ndufs7, Plac9, Mylpf, Tmem109, Clu, Vapa, Aldoa, Uqcrb, Ext2, Vdac2, Pdk4, Uqcc3, Ppm1l, Hspb1, Slc16a3, Fbln2, Ccdc77, Htatsf1, Rps13, Klf4,
Cilp, Senp3, Cd63, Mb, Laptm4a, Lsm4, Mef2d, Cd34, Atp5po, Rplp2, Uqcr11, Mpl, Ubxn1, Htra1, Chchd10, Tcap, Rps14, H2ac1, Gnpda2, 9330159F19Rik, Morf4l2, Dapk2, Nfic, Rbfox1, Fbxo31,
Twf2, Txnip, Slc2a4, Mfge8, Tpi1, Chchd2, Mrpl54, Hspa9, Aldoart2, Rps21, Rps27l, Fhl1, Rock1, Stac3, Gcg, 0610009L18Rik, Rnpepl1, Gm6607, Ubb, Synpo2l, Mdh2, Mrps28, S100a6, Dusp1, Pygm

Down-regulated or lower (275):
Adh5, Mss51, Saraf, Nedd8, Atp2a1, Ube2s, Mdh1, Timm23, Uqcrc2, Csde1, Col22a1, Srp14, Txlnb, Rpl23, Rpl7a, Dctn3, Il17f, Rhobtb1, Tspan4, Gyg1, Suds3, Acyp2, Kcnc4, Ghitm, Tmem65,
Hk2, Phlda3, Hba-a2, Ndufa5, Vdac1, Mlxipl, Smad4, Ptp4a2, Nmrk2, Got1, Lpl, Myl1, Agl, Pfkfb4, Tsc22d3, Pgm2, Ihh, Lrrc20, Ndufs6, Rpl8, Fabp3, Bpgm, Gpcpd1, Crhr2, Spcs1,
Atp5pf, Drap1, Rpl9, Ampd1, Gm13777, Klhl21, Rhoq, Grem2, Fmod, Sqstm1, Ldha, Dhrs7c, Mybph, Antkmt, Srl, Ndrg2, Sdhc, Pkm, Jtb, Gpd2, Vapb, Coq2, Rps26, Smim22, Cldn22,
Arl6ip5, Rpl32, Park7, Rpl3l, Gadd45a, Sdha, H2-D1, Rps23, Aqp1, Tmem38a, Chchd1, Tnnt1, Snrk, Smtnl1, Phkg1, Rpl4, Gm6498, Ppp3ca, Rps29, Dbp, Acot13, Ccz1, Anapc5, Abra, Atp1b1,
Ndufb8, Sun2, Gatd3a, Plin4, Mef2b, Actn3, Rtn4, Pfn2, Ppp1r3a, Dnaja2, Erdr1x, Cst3, Psap, Fndc5, Tnnc2, Ogn, 4930509H03Rik, Tnni2, Hjv, Gpx3, Gadd45g, Mid1ip1, Or10ag57, Ldhb, Ccng1,
Ckmt2, Actc1, Hadhb, Irs1, Ech1, Cox7a2l, Rps2, Eef1b2, Rpl5, Pdap1, Vdac3, Ndufs5, Acaa2, Pgk1, Cox7a1, Psmc1, Ddit4l, Rpl26, Card19, Scn1b, Atp5mc3, Idh3a, Glrx3, Trim54, Prkab2,
Aebp1, Cyb5a, Krtap4-6, Ly6c2, Plpp7, Hbb-bt, Rps27, Suclg1, Ckm, Selenbp1, Apobec2, Gpd1, Lmod3, Asb11, Acat1, Gm10653, Sln, Txndc17, Hba-a1, Ndufs1, Pttg1, Myf6, Tmod1, Cyc1, D8Ertd738e,
Prdx3, Atp5mc2, Cox4i1, Polr2g, Smim10l1, Neat1, Nucleolin, Fkbp3, Lamtor1, Dcaf11, Cs, Aco2, Gpi1, Mylk2, Mlf1, Rpl36, Asb14, Hcar2, Mthfd2, Idh3b, Acadvl, Mmadhc, Pink1, Akr1b1, Cisd1,
Lars2, Mpc1, Akt2, Prxl2b, Cebpzos, Hint1, Pfkm, Rps20, Nipsnap2, Chmp4b, Jph2, Mylk4, 2310002L09Rik, Rpl18a, Brd7, Fth1, Thbs4, Pgam2, Ak1, Me1, Selenok, Iftap, Pfkfb1, Sdhb, Macrod1,
Fxyd6, Deptor, Odc1, Sucla2, Gpx1, Ighm, Rpl17, Igfbp5, Atp6v1d, S100a9, Gpx4, Irgm2, Rsrp1, Eef2, Vldlr, Tmod4, Ndufa3, Phyh, Calm2, Hrc, Tpm1, Rpl28, 4833439L19Rik, Sgk1, Nr1d2,
Btbd1, Padi2, Idh3g, Cops9, Eif4a2, Cmbl, Dgcr8, Oaz1, Cops7a, Cox6c, Ca3, Lrtm1, Uaca, Xirp2, B3galnt2, Rps16, Selenok-ps1, Bola3, Sdhaf4, Bod1, Gm5069, Ndufa1, Smim20, Rpl15, Atp5f1a

Study: GSE49826
